# LJP006 PC3 24H-palbociclib-1.11

Organism: Homo sapiens
Source: Enrichr library LINCS L1000 Chem Pert
Set type: genes differentially expressed after treatment with a drug or compound
Resource: https://clue.io/

Up-regulated or higher (46):
AMIGO2, SON, PPIF, F5, ADAMTS1, TMEM47, CRIP1, S100P, AGR2, ANXA10, ADAM28, MXRA5, PIK3C2B, TM7SF2, FN1, BLNK, KDM6B, BTG2, COL5A2, TCN1, CFH, PROM1, ABAT, COL10A1, FOLR1,
VTCN1, AQP1, EID1, GPX2, DNTT, ALDH1A1, NEAT1, THBS2, IFITM1, SLC4A4, APOL1, IGFBP3, ENPP1, NPY1R, RAB40B, AMFR, MARCKSL1, CLDN18, SYNGR3, DDX17, FXYD3

Down-regulated or lower (44):
- ADD3 (adducin 3)
- AURKA (aurora kinase A)
- AURKB (aurora kinase B)
- BUB1 (BUB1 mitotic checkpoint serine/threonine kinase)
- CAST (calpastatin)
- CCNB2 (cyclin B2)
- CD44 (CD44 molecule (IN blood group))
- CDC42EP3 (CDC42 effector protein 3)
- CENPA (centromere protein A)
- CENPE (centromere protein E)
- CEP55 (centrosomal protein 55)
- CXCR4 (C-X-C motif chemokine receptor 4)
- DLGAP5 (DLG associated protein 5)
- HLA-B (major histocompatibility complex, class I, B)
- HLA-C (major histocompatibility complex, class I, C)
- HLA-F (major histocompatibility complex, class I, F)
- HMGB2 (high mobility group box 2)
- IL13RA2 (interleukin 13 receptor subunit alpha 2)
- KHDRBS3 (KH RNA binding domain containing, signal transduction associated 3)
- KIF11 (kinesin family member 11)
- KIF15 (kinesin family member 15)
- KIF20A (kinesin family member 20A)
- KIF23 (kinesin family member 23)
- MKI67 (marker of proliferation Ki-67)
- MYBL1 (MYB proto-oncogene like 1)
- NCAPG (non-SMC condensin I complex subunit G)
- NDC80 (NDC80 kinetochore complex component)
- NPTX2 (neuronal pentraxin 2)
- OIP5 (Opa interacting protein 5)
- PDGFC (platelet derived growth factor C)
- PLK1 (polo like kinase 1)
- PODXL (podocalyxin like)
- PSRC1 (proline and serine rich coiled-coil 1)
- RGCC (regulator of cell cycle)
- RRM2 (ribonucleotide reductase regulatory subunit M2)
- S100A10 (S100 calcium binding protein A10)
- SMC1A (structural maintenance of chromosomes 1A)
- SNX7 (sorting nexin 7)
- SPC25 (SPC25 component of NDC80 kinetochore complex)
- SPP1 (secreted phosphoprotein 1)
- STK10 (serine/threonine kinase 10)
- TIMP1 (TIMP metallopeptidase inhibitor 1)
- TSPAN4 (tetraspanin 4)
- ZDHHC6 (zDHHC palmitoyltransferase 6)
